Gene list: EXOSC3
Species: Homo sapiens
Database: Harmonizome dataset CM4AI KOLF21J CRISPRi Gene Perturbation Atlas
Description: exosome component 3. This gene encodes a non-catalytic component of the human exosome, a complex with 3'-5' exoribonuclease activity that plays a role in numerous RNA processing and degradation activities. Related pseudogenes of this gene are found on chromosome 19 and 21. Alternatively spliced transcript variants encoding different isoforms have been described. [provided by RefSeq, Jun 2012] (NCBI Entrez Gene Database, 51010)
Set type: gene perturbation
Association: gene-gene perturbation associations by differential expression of gene A following perturbation of gene B
Measurement: gene expression by RNA-seq

Increased expression (255):
CFAP70 C8orf48 FREM3 MUC5B MTTP PTH2 PAX7 BMP8A EPHX3 CD300A NOL3 MANSC4 MSC ECEL1 NCF2 ASB15 CARD18 CDH5 ZNF492 SCN2A GNLY ADAM32 EGFL6 SPINK4 TRIM15
SSTR1 OSGIN1 PHKG1 TAS2R1 IL2RB MRC1 HBEGF SURF1 GPAT2 SLC10A5 BOLA2 RAMP1 LEP IL23A SCIN CYP17A1 LBX2 LRRIQ4 C19orf67 MYOM3 SLC23A3 ARSA NRROS TRPV5 ABCG4
PTGER4 ACTL7A KHDC3L CHL1 PHYHIPL GPR78 FAM240C ROPN1L MYH2 ZNF221 RSPH4A TMEM190 RASD2 ZNF446 GPR37L1 SMTNL1 LTB ASIC4 LGSN PCDHGA9 CES4A TNS1-AS1 KIF1C-AS1 LOC124902436 ACP7
SPACDR WDR97 KASH5 AJM1 CLXN VEGFD SMIM41 TLE7 LRRC72 GLIPR1L2 NXPE1 CRLF2 PCDHB11 PTPRB OR4N2 PTTG2 ISM2 OR2A25 TAS2R30 AKAP3 PLVAP TMPRSS11F FAM43B DAO RARS2
C1QTNF8 SEMA3G CFAP45 ARHGEF33 PDE1A GZMM TVP23C NR1I2 KCNG2 AGT THPO ZNF285 PHOSPHO1 ZNF624 WFDC1 KCNF1 SLC11A1 SLC6A13 ARPP19 SH2D4B HUS1B CEP192 DRD2 PCDHGA2 CDHR2
DCLK3 GLOD5 PCDHGB6 DACT2 GAL3ST2 GFI1B SEMG1 SRRM5 DNAH10 AMIGO1 GSTT2B HCLS1 THTPA IL1A KLK11 NAT1 GPR149 KCNA7 ADCY10 OTP HLA-DMB C2orf81 CNRIP1 SP140L GBX2
PACRG NMBR ORM2 PLCD4 COL6A5 FBXO48 PCDHA11 SST ZNF841 MAP6 ITGA11 LY96 SMIM17 MORN5 SPHKAP MAP1A HRC OXER1 ANGPTL6 TAS2R43 GPRASP2 PADI3 C22orf23 CCDC166 TMX4
KCNJ10 FGF18 TXK LRRC24 NPR3 FXYD3 CD37 ABRA TFCP2L1 ASCL5 ASCL2 NLRP3 LPO ZNF396 CBFA2T3 DDX4 PRSS57 PLGLB1 CD177 FCN3 ALOX15B ACTR3C TMIGD2 ABHD1 TBPL2
VMAC METTL22 HSDL1 KLHL21 RPL14 ETS2 POPDC1 ZNF792 TLR2 PYGO2 SDR42E1 MARCHF11 TSPOAP1 TSACC RGS8 RAMACL ILDR1 CLVS2 IL17C TMCO4 TASOR SMIM10 KCNE3 ADGRF3 FILIP1
GLB1L2 BHLHE41 IGDCC3 EXTL3 IRF2BPL MRS2 FBXO2 ARHGEF5 DENND5B RHOF NFKB1 DNAH11 FBXO33 MON1B NUP107 COX20 ITIH5 ZZEF1 NAGA GAS2L3 ALCAM RPS27A SLC35F6 SEPTIN6 EDA2R
CNTNAP3B SYTL1 ZNF583 NSF TMEM134

Decreased expression (110):
SLC22A13, PCDHB12, TFPI, SNX22, GPNMB, ACMSD, ADM2, RNF222, FCGR2A, CERCAM, WBP2NL, FBLL1, TENT5D, BLOC1S4, C7orf78, NME9, ZBTB49, MICALL2, CYP2A13, LGR6, STOML1, LOC102723564, DIO2, CCDC110, HARBI1,
ZNF581, LCA5L, COL6A3, SKAP1, RPS9, RHCE, OTOG, RIBC1, EOLA2, MXRA8, ADGRL2, NAT9, PCDHAC1, BOC, TMEM121B, NR1D1, GPR183, ACOT13, CFAP43, FAM163B, SYPL1, ARHGAP9, FRAT1, PPM1M, RB1CC1,
TMEM115, VPS33B, KLK8, TRAPPC9, AARD, INO80B, TMEM175, DUS3L, SYNCRIP, LARP4, NEK1, ARHGEF10, ZGPAT, C1orf94, NEURL4, ANO1, GLRA1, SHBG, GNE, PPP1R1C, COA7, ITCH, HMBOX1, TAF7, INTS14,
RMND1, RTN4, CHKA, PHGDH, VPS45, AHR, ARTN, USP30, MALRD1, F8, SSTR2, TMC4, PYROXD2, NRIP3, CDH23, DARS1, ENGASE, ECHDC1, WDPCP, PTRHD1, CDK12, ERBIN, PIF1, POLR2K, DBNL,
OLA1, ABCA7, HBS1L, ATP6V0D1, KCTD15, NCAM2, PAPSS2, ERP29, ERCC6L2, ILRUN
